Set: Clidinium
Species: Homo sapiens
Database: Enrichr library LINCS L1000 Chem Pert Consensus Sigs
Set type: genes differentially expressed after treatment with a drug or compound
Resource: https://maayanlab.cloud/sigcom-lincs/#/Download

Up-regulated or higher (244):
CDH5, SFRP1, SLC16A1, PRKD3, GBP1, CTNNAL1, SEMA3C, ZNF532, NEDD9, ZNF638, RAD23B, TFPI2, ROBO1, USP1, PSAT1, ERBIN, SEC14L1, TJP1, FNBP1, CRYBG1, NPY1R, SORBS1, ADGRG2, CDK5R1, PRDX6,
NMI, LCP1, STK10, TGM2, GLO1, SET, MOB1A, RMND5A, SPON1, DEK, ZBTB14, PPIP5K2, TUG1, FAM20B, MICAL2, TM4SF1, IFI44, MAP4K4, VAPB, S100A2, MBD2, SMC4, ADCY7, RPIA, ANXA5,
EIF5, TMED10, CLIC5, ACSL1, CTNNA1, PANK2, HMOX1, EIF2S2, PRAME, CTSD, SMARCC1, IFI27, FKBP10, KCTD12, ITPR3, SRF, FXYD3, ISOC1, CBX1, TOMM22, KLK11, PAICS, MDFIC, PSMB8, HLA-DPB1,
NID1, TRAF4, GZMB, RANBP9, KLK10, IL13RA2, ACLY, SRSF1, ZC3H13, CTPS1, APLP2, NOTCH2, JPT2, MAL, LARP1, SLC47A1, PSMD5, HSD17B1, ERMP1, ITPRID2, ANP32E, NELL2, RUNX3, NR2F2, S100A10,
WIF1, MECOM, PXN, THBS1, XPOT, CLIC4, SMC1A, GYG2, FBXL7, CD8A, IGF1R, PSIP1, SLC7A1, APOD, PDZK1, GPR87, HLA-C, MIEF1, TFAP2A, ECPAS, RALB, CBS, MGST2, PRKAR1A, FAM111A,
TSPAN8, OGN, MIA, ERBB3, ELAVL1, DKK3, ANXA1, DPYSL3, GRP, MUC16, DNAJA1, CDK2, COL4A1, FLNA, SOX17, LAMB1, PNOC, SEMA3B, TOB1, GNAS, SRSF7, TRIM22, ADNP, TGOLN2, PCSK6,
DCTD, SH3BP4, FEZ1, SH3BP5, RAD51C, TCF12, EIF1AY, DUSP11, FUS, BLVRA, FAM120A, MCL1, AMIGO2, PELI1, ASCC3, PRKAR2B, ZYX, ATG3, IFI16, FDPS, IVNS1ABP, VWF, PRRC2C, FHOD3, PIEZO2,
EIF5A, HSPA4, HNRNPA2B1, RXRA, FXYD5, HLA-B, G3BP1, ZNF217, LPL, PRKACA, SOX10, PARVB, BAX, IQGAP1, SHC1, SIRPA, CDK17, TRIP6, FBLN1, MYO10, CAPRIN1, ADAR, HSPH1, CAV1, TATDN2,
PODXL, TJP2, PHF10, PEA15, P3H2, SNAI2, ADGRG6, LY6E, PTP4A1, FOLR1, DOCK10, GREB1, DKK4, TGFBI, VOPP1, KCNN4, NSG1, TMEM109, UFM1, NEFH, COLEC12, SMARCA2, AP2B1, SRGN, MALL,
FBXL5, FHL2, WNK1, MSMB, PRSS21, IFITM1, ACTR2, TAGLN2, TNFAIP1, KPNB1, SLPI, WWTR1, HSP90AB1, PTPRZ1, ENPP2, COL4A2, ZNF106, KLF10, SIGMAR1

Down-regulated or lower (240):
SCGB1D2, ERLIN2, IGLL1, PPFIBP2, IL1B, COL4A3, IL1RN, S100P, RRAGD, CXCL8, TBX3, PLBD1, HNMT, LYRM4, USP14, RND3, BLNK, NRIP3, ICAM2, TSPAN7, CXCL1, S100A9, MACROD1, KRT15, CHI3L1,
CCL20, SMURF2, CST7, RALGDS, BMP2, JMJD6, NFAT5, SERPINB1, PHYH, CHIC2, HLF, TIMP3, CXCL2, ENO2, C1S, ZNF91, NCAM1, JUND, ANKRD11, RYBP, CXADR, KLF9, CDK14, SPARCL1, PSMB3,
AGO3, MMP7, AMPD3, CXCL6, MAN1C1, FCGBP, RGS4, TNFSF10, KLHL24, NPY, VEGFA, KRT20, RUFY3, MT1G, KIF3B, MMP8, VPREB1, ARMCX1, ICAM1, WSB1, RASSF4, TMEM260, EAF2, SCGB2A2, SNAPC1,
MPO, GTPBP8, MAN1A1, GLUL, OPHN1, LTF, GRAMD4, PKIG, MS4A3, PLPP3, NMB, ARMCX6, PTER, CAMP, ASAH1, MMP9, SOD2, TMT1A, PDP1, GOLGA8A, VPS51, ABAT, CIB1, RPA3, SCGB2A1,
IER3, KRAS, CXCL3, RGS16, MGAM, GNA11, FOXO4, SPP1, LY96, IQGAP2, NTRK2, MT1F, NFKBIA, RHOB, FAM13A, CRK, EFNB2, S100A8, BIN1, RETN, ITM2C, LGR5, DLK1, KLF2, RRAGC,
KAZN, OLFM4, MYLK, SPINK1, TCEAL9, STX8, RAB1B, CCND1, CXCL14, ZNF124, MYL6B, RLF, ENC1, FPGS, NDN, SLC4A4, LAMTOR3, KHDRBS3, RGL1, UGCG, PFN2, PROM1, LITAF, S100A12, INSR,
C3AR1, FPR1, SCAND1, SPSB3, OAT, ABHD2, DHDDS, JUP, RBP1, GOLIM4, LGMN, SATB1, ATP2A3, PDLIM3, MBP, HOXC6, CXCL5, DIPK1A, BIK, STUB1, PPP2R5E, TPST2, ACOX2, THBD, ADAMDEC1,
DDAH1, MGP, FOXO3, TNFAIP6, AKR1A1, ZNF423, PLTP, ABLIM1, TNFAIP8, IQCK, SDC2, LDLRAD4, SOBP, GLA, F12, ARMCX3, MMP12, PYROXD1, PLPBP, SURF1, LHPP, BBX, ZC3H12A, ITPR1, IKBKE,
CLEC11A, NPRL2, FOS, TNFAIP3, NR1D2, PSD3, WASL, CSRP2, RAB31, GAL, KCNJ15, GULP1, GPNMB, SULT1A1, PARL, APOA2, ADM, MSRA, RAB20, STX1A, MICAL1, BEX1, CPNE1, S100A14, ZBTB43,
MT1E, FHIT, ASB13, PDGFRA, DACT1, UCP2, SCD5, ZNF430, S100A7, SRPRB, HIP1R, CLU, BCL2A1, ARPC4, ASS1
